Set: Genes Up-Regulated In Friedreich Ataxia iPSCs Expression Vs Mel1 P52 Cell Line GSE22651
Species: Mus musculus
Database: Enrichr library HDSigDB Mouse 2021
Study: GSE22651
Set type: gene signatures collected for Huntington's disease research
Resource: https://www.hdinhd.org/

Genes (1758):
Prdx2, Rab37, Cntnap2, Setdb1, Dok6, Mpzl1, Ndufb4, P3h4, Lrfn3, Tubb3, Lama1, Dync2i2, Prph, Fbxl6, Vps18, Gpc3, Trim69, Igfbp5, Dolk, Mprip, Agrn, Tbc1d20, Msx1, Mrps27, Apoa1,
Tspan18, Mesp1, Tfap2a, Smoc1, Selenoh, Grin2b, Gli3, Tln2, Rab31, Ccm2l, Sema3a, Fam20c, Afp, Ipo4, Men1, Vash1, Bcl7b, Map4k1, Lrrc23, Cacng7, Atp2b1, Drd4, Elac2, Rpl13, Tmem39b,
B3glct, Sfxn5, Trpc4ap, Paox, Il1rapl1, Slc1a1, Dym, Zeb2, Nup188, Agbl5, Akr1d1, Bsg, Camsap3, Nisch, Dennd6b, Ddx41, Slx1b, Serinc3, Slc4a11, Cdh2, Sgsm3, Fgf8, Bcdin3d, Il10rb, Cdc42bpb,
Onecut1, Faah, Lrrn2, Gga3, Abhd14a, Tmbim6, Irx5, Odc1, Nrsn2, Idua, Acta2, Dmkn, Samd14, Exoc7, Mapk15, Snai2, Aar2, Sema4b, Rnf121, Slc25a35, Zc3h4, Cpeb1, Gli2, Mxra8, Rab33a,
Gal3st1, Chn1, Ror2, G6pc3, Mea1, Dcaf15, Cables2, Iqck, Agap3, Galnt16, Arhgef1, Ppp6r2, Ndnf, Pidd1, Brf1, Slc22a17, Fez1, Fam89a, Cep104, Rai14, St8sia2, Lmf2, Ano9, Ptprf, Ahdc1,
Necab2, Slc61a1, Mok, Sdf4, Egflam, Entpd6, Lrrc32, Gng8, Tcfl5, Arid3a, H3c13, Stox1, Acox2, Ephb2, Timp2, Fbxo15, Aox1, Card10, Bcl2l12, Nono, Lpar4, Cer1, Gtf3c5, P4hb, Mtcl2,
S100a10, Sil1, Lhx1, Helq, Ddx56, Crebbp, Hlcs, Tcn2, Efr3b, Sox9, Vars2, S1pr5, Sorcs1, Lsm3, Tmem94, Hoxb2, Trim13, Aplnr, Cacnb3, Sulf1, Septin6, Lemd1, Gamt, Gng2, Mapk4,
Fastk, Csnk2a2, Col4a5, Usp5, Epha8, Htr3a, Paqr6, Bad, Il17rb, Igdcc3, Cercam, Ccs, Capns1, Ccdc74a, Dpp6, Lgi1, Cyp26a1, Trim28, Col9a1, Col18a1, Dpp3, Dusp6, Plcg2, Fsd1, Abcd1,
Arhgef2, Sema4f, Boll, Rftn2, Mtfp1, Arhgef17, Llgl1, Sncb, AW551984, Hnrnpul1, Yeats2, Mlf2, Tgif1, Gstt1, Fam168a, Sun2, Vhl, Apex2, Xrn2, Rpp25l, Arhgef39, Exoc4, Mcm10, Mpi, Ttc13,
Phykpl, Mxra7, Gtf3c1, Slc47a1, Rnasel, Dgkz, Rnf135, Orai3, Dock1, Slc4a2, Stox2, Daxx, Jup, Rassf1, Basp1, Miga2, Gask1b, Afg2b, Sh3bgrl3, Chst10, Sall4, Commd8, Ints3, Ntn1, Rdm1,
Nav2, Smyd4, Nfasc, Nol12, Cadm4, Pask, Mettl17, Ift56, Ptdss1, Ankrd16, Maf, Grn, Wdr62, Ldha, Ahnak2, Nfrkb, Pdgfrb, Rnf24, Tm9sf1, Asap1, Mtmr3, Brsk1, Pou3f1, Lmx1a, Bax,
Proser3, Iba57, Tk1, Crip1, Tmem266, Isl1, Anxa6, Rrbp1, Elapor2, Pfkfb3, Zbtb46, Zbtb12, Kcna5, Pcdh10, Cdkn1c, Taf10, Ctcf, Asphd2, Gtf3c4, Cd7, Slc6a8, Ssbp3, Cactin, Agpat2, Foxred2,
H2ax, Zbtb33, Slc35b2, Styxl1, Cdk14, Ddhd2, Msh5, Med24, Arsa, Fjx1, Jmjd4, Dhx30, Fzd3, Tulp4, Wsb1, Cep290, Nrde2, Plpbp, Tchp, Rhbdd2, Sapcd1, Plekhg1, Hoxb1, Pja1, Ephb4,
Dkk1, Sp8, Med25, Tmem51, Dhrsx, Marchf4, Espn, Shprh, Pou3f2, Hs6st2, Macroh2a2, Cabin1, Fxr2, Hmgcs2, Ebag9, B3galt6, Ppp2cb, Rad51d, Chchd5, Clec11a, Rundc1, Nlrp2, Acin1, Capn15, Mamdc4,
Eif3c, Nog, Thap4, Pitpnm1, Cep164, Ccdc92, Tmem50b, Syt4, Slc66a2, Bmf, Cacna2d2, Tnk2, Stx1a, Arhgdig, Plcd1, Rspo3, Bbs1, Ubqln1, Kri1, Hmgb2, Bcl7c, Six5, Atat1, Erc1, Osbpl5,
Traf6, Ptp4a3, Pip4k2b, Tiam2, Farp1, Dnaaf3, Kifc5b, Afap1l2, Fam222b, Bbs4, Nkx2-5, Tigd2, Heyl, Tpbg, Bmp1, Myl12b, Tmem219, Rnps1, Atp1a1, Polm, Pitx2, Slc7a7, Syngr1, Tet1, Slc7a3,
Fgfr1, Npc1, Trappc12, Epha4, Igdcc4, Tmem179b, Elmo1, Cbln1, Ripply3, Pigo, Ttc5, Eno3, Akt1, Aldh1a2, Rtn1, Flad1, Cers5, Smc1a, Gss, Ina, Pamr1, Commd3, Trappc1, Dmd, Efhd1,
Traf2, Asgr2, Crmp1, Septin9, Cntnap1, Fads1, Gabbr1, Endov, Mospd3, Lrrc49, Tada3, Pspn, Fam110a, Cln3, Fzd8, Gpx4, Plppr3, Vps16, Wnt1, Col5a1, Sfxn2, Snx33, Hint2, Ccdc167, Rnf146,
P3h2, Mbd6, Cryba4, Klhdc9, Ybx2, Abhd16a, Ddx11, Copg2, Dach1, Pdia5, Ptk7, Tfdp1, Cds2, Maged1, Mcm5, Nt5m, Angpt1, Chst3, Tgfbi, Apex1, Mgarp, Aldh16a1, Elp6, Fig4, Babam2,
Pex11b, Pou4f1, Gtf2ird1, Hspd1, Mtcl1, Ptpre, Ikbip, Gnai2, Espl1, Rimkla, Adam19, Lrrc20, Nr5a1, Xylb, Lef1, Lepr, Strada, Mbtps1, Man2c1, Lztr1, Hoxa2, Abcc1, Camk2n1, Camk1d, Brinp1,
Cfap54, Edf1, Ift122, Dtx3, Prkd1, Gpatch2, Fcgbpl1, Cacna1g, Sox8, Eid1, Atrn, Wdr70, Vps37b, C1qtnf1, Nkain4, Ift140, Paxx, Lypla2, Nme5, Btbd17, Ppp1r11, Cuedc2, Cldn11, Vcam1, Rpl32,
Itga5, Irx2, Ankrd37, Gaa, Ntf3, Tlcd3a, Ctnnbip1, Ranbp10, Asb6, Xrcc6, Tnc, Fam184a, Chst14, Prss27, Mab21l2, Hspa12a, Prdx5, Creld1, Map1s, Wnt3, Spaca9, Ppfia4, Gipc1, Bbs2, Drap1,
Fndc5, Klhl5, Ap5b1, Arhgap1, Abl1, Tm7sf2, Slc5a6, Hdgfl2, Gtf2h4, Fam222a, Galnt10, Fancd2, Fignl2, Fbln1, Ncoa5, Crip2, Accs, Thap12, Ttyh1, Mecom, Ppp1r1b, Efs, Sec24c, Otof, Tmem185a,
Scn4a, Them6, Cers6, Clba1, Rbm5, Rnf215, Cdh11, Bmp2, Sec31a, Nrip1, Sox17, C1ql4, Myh9, Col4a6, Ppp1r1a, Sh3bp5l, Smarcb1, Clstn3, Igsf21, Ankmy1, Igf2bp3, Edc3, Nedd1, Sox11, Septin5,
Med16, Shroom3, Tpk1, Rassf7, Cpxm1, Cnfn, Svil, Slc40a1, Baiap2l2, Mfhas1, Sorbs2, Syngr3, Plagl2, Ccdc110, Pmel, Khnyn, Ppp1r13l, Dync1h1, Rnf214, Slc27a1, Kremen2, Robo3, Inava, Cybc1, Tox2,
Igfbp2, Chtf18, Tmem79, Cklf, Wnk1, Nkd1, Pmp22, Nebl, Gpcpd1, Ypel1, Nelfb, Tctn3, Sfrp1, Tmem74, Zfp37, Dpp10, Dlk1, Ttr, Lmo3, Acvr1b, Slc7a14, Astn1, Dhps, Cep112, Has2,
Wnt5b, Shisa3, Anks3, Dennd5a, P2rx2, Lzts1, Appl2, Lmo1, Vps52, Dnm3, Exd2, Spag9, Nr2c2, Ntm, Def8, Dpm3, Cxxc5, Ppp1r14bl, Sema6d, Lum, Slc35f6, Tm4sf1, Thop1, Cd99l2, Rps6kb2,
Mapkbp1, Suox, Plec, Tbc1d9, Sf3b4, Cfap77, Tymp, Rnf181, Cmtm3, Stra6, Zfpm1, Fezf1, Tfap2b, Ncald, Marcksl1, Cramp1, Pax6, Sh3bp4, Mbtps2, Col6a1, Fxr1, Arf5, Rhobtb3, Aplp2, Nipsnap2,
Epb41l3, Ttll6, Arhgap15, Krt19, Tnmd, Rwdd1, Cmbl, Gstk1, Retn, Ddx31, Gpr137, Xrcc3, Sec16a, Unc5a, Nsfl1c, Akap17b, Stmn2, Grp, Tmtc4, Cacna1a, Setd1a, Dad1, Atp2b4, Nup93, Dzip1,
Tsku, Ier3, Rab25, Clptm1, Pcdh11x, Alpk2, Pitx1, Zcchc24, Ppp1r3b, Zmat5, Dguok, Cdk5rap2, Ddx1, Icam4, Pip5kl1, Clgn, Nudt14, Nrgn, Pkm, Gusb, Bcorl1, Adamts20, Tmsb15a, Shisa2, Alg8,
Sfxn1, Erp29, Mttp, Csnk2b, Pdgfra, Col27a1, Cxcr4, Aim2, Arid5b, Nos3, Lpar6, Ttc17, Maz, Fgfbp3, Ufc1, Zmat2, Faap24, Lhx2, Triobp, Rbm42, Mixl1, Tpm2, Cope, Wdr54, Hspa8,
Agtpbp1, Cst3, Galnt17, Igflr1, App, Ret, Vipas39, Map2k2, Plxna3, Trim36, Commd9, Sec23b, Mn1, Vim, Slc28a2b, Dll1, Troap, Cadm3, Barhl1, Clstn1, Radil, Amph, Ctdsp1, Mex3b, Trib2,
Polr2a, Pth2, Tkfc, Hs1bp3, Emid1, Ralb, Grpel1, Grk4, Aurkb, Kdm6b, Rhot2, Egfr, Rps23, Add2, Eif4g1, Tmem229a, Gpr3, C1qtnf4, Eomes, Apbb3, Ap3d1, Tyro3, Asxl1, Arcn1, Nr2f2,
Pgm5, Cnot4, Btg2, Meis3, Csrnp3, Stk38, Pclaf, Usp51, Pgghg, Agpat1, Foxn4, Skida1, S100a4, Meis1, Adam23, Rpl3, Invs, Brf2, Nol3, Aatf, Rax, Cnksr3, E2f2, Colec12, Epb41l5,
Spen, Zfp90, Ggt1, Macroh2a1, Samd3, Atp6ap1l, Cdc25b, Cdh10, Nrep, Sox18, Rtl8a, Rad51c, Copa, Fam53b, Vps8, Gad1, Tagln3, Susd2, Ikbke, Trim44, Snca, Eppk1, Emilin3, Hdgf, Lmnb2,
Fasn, Mgat2, Nrm, Scaf4, Cntrl, Phf14, Smap1, Ifit1bl1, Stk32b, Gxylt1, Ift70a2, Vdac1, Dnal4, Akip1, Prxl2a, Ncstn, Zbtb16, Pygo1, Tnpo1, Rraga, Tmem132d, Amt, Plxnb1, Fxyd3, Ubtd1,
Ewsr1, Gpr162, Dab2, Pyroxd2, Rpap1, Gpc1, Copg1, Lyrm9, Xkr6, Egln1, Dvl1, Rgma, Phc2, Smtnl2, Zmym4, Plpp6, Ppp4r4, Hdac6, Pycr2, Idh2, Cnot12, Tmem88, Ncan, Reep4, Pgm1,
Src, Hdhd5, Impdh1, Dgcr2, Lrrn3, Prrx1, St3gal1, Asic2, Nabp2, Zmiz1, Nudt6, Slc15a4, Mcm2, Bckdhb, Ankrd9, Fgfr3, Bend4, Acp2, Dnah2, Ddit4, Kazn, Igfbp7, Dexi, P4ha2, Map7d1,
Wbp1, Epm2aip1, Igf1r, Ubr4, Chchd2, Nrg1, Pgp, Cep68, Itgb5, Ezh2, Zswim6, Dhx40, Xylt1, Ppt2, Hdac3, Smarcc2, Ppp1ca, Otx2, Slc52a3, Fyn, Washc3, Slc35f1, Rbbp9, Epha2, Brpf1,
Terf2, Ttc28, Nuak2, Hsf2bp, Alkbh2, Syde1, Rnmt, Hapln4, Chst5, Zswim8, Pigp, Vps28, Tro, Txndc5, Akna, Mapk10, Retreg2, Rprd2, Aldh4a1, Lix1, Crtc1, Enho, Slc35e1, Aplp1, Bcr,
Cnot3, Pkdcc, Cnih2, Cd276, Sf3a2, Plxna1, Myof, Zic2, Tank, Mvb12b, Ccdc50, Magi3, Tubg1, Simc1, Ppfibp2, Rxra, Cdh6, Gltp, Col2a1, Adora2a, Elmo2, Scly, Lamtor1, Tpp1, Pdrg1,
Leo1, Sox2, Rspo2, Rab4b, Ttll3, Pwwp3b, Cad, Atp13a2, Tcea2, Prrc2a, Jrk, Brd8, Rnd2, Adam8, Ap1g2, Dnph1, Rpl26, Plat, Glipr1l3, Col9a2, Lsamp, Art5, Cpt1b, Mapk1ip1l, Tmem63a,
Ppie, Atp7b, Ttyh3, Czib, Taok2, Sertad2, Zfhx2, Siva1, Dok4, Lipa, Fam43a, Slc16a3, Arhgef4, R3hdm2, Dcn, Lonp1, Gna11, Ghr, Ccni, Loxl3, Mboat7, Adamts9, Cdc42ep4, Pfkfb4, Foxm1,
Nrtn, Efemp2, Crlf1, F10, Lgals3bp, Ptbp3, Pllp, Fzd2, Ncam1, Hnf1b, Sertad3, Serpina5, Rab1b, Msi1, Slc7a8, Cpne1, Csad, Tiam1, Ucp2, Adcy6, Fbln2, Zbtb49, Pepf, Dtnbp1, Eva1b,
Trim21, Armh3, Prkcz, Samd1, Tspan10, Efna2, Scand1, Mon1b, Clec3a, Pfkl, Man2b1, Map3k3, Sap30bp, Kcnk10, Ap3b2, Gfra1, Ap3m1, Sh3pxd2a, Zmiz2, Abca4, Cox6b1, Napb, Fhod3, Mvd, Mrpl40,
Pde3b, Wdr27, Mep1a, Tpi1, Psme3, Morn2, Rbm6, Plaat1, Ttll1, Mllt6, Ercc5, Lrp2, Mobp, Fah, Tmem9, Ralgds, Wls, Etv3, Gpr83, Ppme1, Actn4, Foxk1, Rbms1, Ankrd6, Slc7a10,
Ctxn1, Acss2, Sp5, Gucd1, Sntg2, Cip2a, Dtymk, Itpk1, Acly, Arhgap19, Hapln1, Api5, Pkn3, Mphosph9, Fabp7, Pole, Kansl3, Inppl1, Foxa1, Pcnx4, Kcnq2, Akr1a1, Pkmyt1, Cse1l, Ahnak,
Surf1, Nelfcd, Narf, Slco2a1, Ndufa3, Ndn, Hcn3, Slc10a4, Wnt4, Ark2c, Cdyl2, Pcm1, Arhgap24, Podxl2, Pcdh7, Dmxl2, Fbn2, Tmem132a, Taf15, Igf2bp2, Ncoa6, Ctsb, Rad23b, Alb, Fst,
Extl3, Fam181b, Cyfip2, Hes1, Necab3, Psmd1, Mapk7, Pttg1ip, Patl1, Ift81, Col6a2, Ier5, Upk1a, Apoa2, Cetn2, Vasn, Intu, Tbc1d14, Setbp1, Eftud2, Plod2, Reep6, Fam234a, Apob, Ap2s1,
Ube2e3, Sft2d3, Ntpcr, Tra2a, Mrnip, Nos2, Marchf2, Ddx39b, Srrm2, Dnajb2, Naxe, Ptov1, Nnat, Tmub1, Tcea3, Dyrk3, Hpn, Reep1, L3mbtl2, Cnpy4, Gbe1, Arhgap28, Scin, Dbnl, Tnfaip8,
Notch3, Prrt2, Tnip1, Pi4kb, Bend5, Tmem109, Fam13a, Tspan14, Got2, Nav1, Abhd17a, Homer3, Dlg4, Nlgn2, Zdhhc6, Rab5c, Mogs, Uba1, Yaf2, Lig1, Mbd2, Plekhb1, Vtn, Map2, Ada,
Uqcr10, Cradd, Grina, Snrnp25, Zfp64, Sack1h, Eif2ak3, Vwf, Fam171a1, Rffl, Prss53, Dennd1a, Tab1, Gorasp1, Ddx24, Ttpal, Wnt5a, Whrn, Pou5f1, Epas1, Plekhg2, Ddx51, Jag2, Babam1, Rgs4,
Tmem17, Hip1r, Erich2, Spa17, Igfbp6, Irf2bp1, Tm6sf2, Lsr, Msn, Pgam1, Dip2a, Colgalt1, Slc13a5, Etfb, Arap3, Oxsr1, Capn11, Ndufv2, Col3a1, Enpp2, Fgf11, Hmx2, Sema4a, Plxnb2, Rfng,
Ccdc191, Zc3h12b, Insig2, Ncapg2, Aadat, Fbxw7, Odf2, Pros1, Ip6k1, Pard6g, Rabep1, Deaf1, Atxn7l3, Meis2, Ints5, Ddx59, Ptms, Bcl6, Calm1, Nap1l1, Cnot1, Arl3, Klhl17, Trim46, Wnt8a,
Ptprd, Tmem86b, Samd4b, Klhdc8b, Mthfsd, Bco1, Slc9a8, Grm3, Tmem54, Cyp2r1, Trip4, Shank3, D2hgdh, Mbnl3, C1rl, Map6, Nlrx1, Ankzf1, Ccdc86, Amer1, Gpaa1, Id2, Pde1b, Wdr35, B4galnt4,
Plekhm2, Dnm2, Tbkbp1, Slc35b1, Smarcd3, Rbm24, Chd4, Stk40, Ano8, Thyn1, Wdr37, Sytl1, Dctpp1, Mypop, Fam43b, Efnb2, Dhx57, Npffr2, Gata3, Arfgap1, Kif3b, Opn3, Rgs7, Eya2, Alx1,
Lrrc75b, Ddr1, Necap2, Cckbr, Stambp, Cbx5, Plbd2, Znrd2, Ssbp4, Ttc3, Lhb, Kynu, Mov10, Sec62, Sdk2, L3hypdh, Ablim1, Epc1, Gypc, Amhr2, Wnt3a, Flrt3, Kansl1, Cers1, Frzb,
Parp16, Kif13b, Cited4, Rfx5, Tmem192, Limch1, Adgrl1, Med12, Hyal2, Sf3b5, Foxc1, Ep400, Apcdd1, Dctn3, Hdac9, Brd3, Dvl2, Smug1, Ap2m1, Rpl37a, Egln2, Tmed4, Dbndd1, Wdr91, Smarcal1,
Mettl22, Dgkq, Lcor, Hectd3, Agps, Gabrp, Tfcp2, Efnb1, Galr2, Bin1, Mapk8ip3, Mutyh, Mecp2, Jam3, Chmp2a, Gramd4, Jund, Csk, Adgrg1, Celf5, Ermard, Ints12, Gprin1, Zfhx3, Vipr2,
Pbx3, Krt8, Stxbp4, Greb1l, Lbx2, Cyb561a3, Purb, Dynlt2b, Zwint, Col6a3, Ago1, Sec14l2, Tmem45a, Nphp3, Rab6a, Lix1l, Grm4, Lrrn4, Fam220a, Cdk5rap3, Mtus1, Mgrn1, Otx1, Raver1, Sapcd2,
Cenpe, Nop56, Npr2, Ccdc71, Epb41l1, Myt1, H3c15, Myh6, B3gat3, Rpa1, Eml1, Mcat, Fgd1, Rarres2, Coq9, Dusp10, Uvssa, Lcmt2, Gmpr, Cntfr, Ptp4a2, Ttc29, Pusl1, Itch, Fbxo17,
Zbtb20, Galc, Socs2, Stmn3, Klrg1, Khdrbs3, Sh2d5, Ythdc1, Xpc, Nkrf, Ercc3, Tubg2, Dnajc22, Ubtf, Bricd5, Usp21, Slc8a2, Cspg5, Racgap1, Flii, Ctbp1, Foxa2, Mapre3, Gypa, Uqcc2,
Trim55, Pnkd, Unc93b1, Ppp1r18, Chd7, Lyn, Gtf3a, Alkbh6, Drc4, Gsn, Sntn, St3gal3, Cyb5d2, Polr2c, Mical1, Ano4, Ivns1abp, Syt6, Ak4, Zswim5, Olfml2a, Atad3a, Slc67a1, Gata4, Nt5dc2,
Klhl22, C1ql1, Prdm1, Lhfpl4, Metrn, Cntn2, Hand1, Dll3, Dhrs4, Tead2, Neurl4, Arhgap32, Fgf17, Boc, Lcn15, Gmppa, Nudt18, Mast1, Zfhx4, Fbxo10, Tbcd, Tfpi, Kcnab3, Garem2, Chd9,
Ids, Palm, Nr3c1, Pomgnt2, Prcc, Fzd5, Aldh3a2, Serpinc1, Pkd1, Fkbp1a, Fndc11, Slc5a12, Sord, Pdlim7, Dock6, Coro2a, Nr2f1, Ift38, Phox2a, Ercc1, Sh3glb2, Oprl1, Thap7, Wipf1, Kel,
Prmt2, Rap1gds1, Pofut2, B3gat1, Naif1, Nrxn2, Skp2, Pgk1, Kcng1, Gstcd, Syt14, Rai1, Dlec1, Pcgf2, Sh3kbp1, Recql4, Arl9, Itm2c, Col7a1, Mki67, Lpar1, Slc25a1, Epsti1, Prpf31, Mgat1,
Arhgap33, Sema5b, Htra1, Ccr7, Fut4, Bhlhe40, Prkag1, Dera, Tnfrsf19, Tbc1d13, Pla2g7, Xxylt1, Dnaaf19, Cyp4x1, Guk1, Srr, Cdk20, Efna4, Pih1d1, Oaf, Abca7, Apoc3, Psmc4, Plekhn1, Fgb,
Taf12, Moxd1, Amacr, Myoz1, Eno2, Plppr1, Sec61a2, Hesx1, Ap3b1, Prr36, Numa1, Cenpv, Cant1, Ccng2, Cdkn1a, Cdh4, Vkorc1, Hmga1, Atg10, Cyp46a1, Lrch3, Fam117b, Cyb5d1, Gapdhrt2, Tmem169,
Raly, Rnf19b, Iftap, Gdpd5, Fads2, Sirt4, Dkk4, Tmem119, Apom, Gprin2, Crabp2, Slc25a37, Ddx23, Cc2d2a, Mir26b, Aldoa, Bcl9, Six3, Tcf12, Acy1, Tle5, Sox21, Cebpa, Apoa4, Dlx5,
Tbl2, Ubqln4, Lmntd2, Camk1, Pin4, Mpp2, Gata5, Tnfrsf14, Prr5l, Tpgs2, Cyth1, Pltp, Ncor2, Nphp4, Slc38a10, Gnptg, Usp3, Sgsh, Bard1, Adamts7, Ephb1, Il34, Bnip3, Ep300, Cdh12,
Axin1, Epn2, Gchfr, Dmbx1, Folr1, Cenps, Atxn2l, Ddc
